Organism: Mus musculus (genes given as human orthologs)
Source: Harmonizome dataset RummaGEO Drug Perturbation Signatures
Set type: drug perturbation
Association: gene-drug perturbation associations by differential expression of gene following drug perturbation
Measurement: gene expression by RNA-seq

Increased expression (964):
CD207, WDFY1, FOXP2, LMBRD1, UST, TMEM200B, TBX3, PRMT3, DTNA, NHS, SYNE3, SORBS1, LIX1L, FRYL, SLC30A1, PLEKHF1, MGP, FHL2, FOXN3, SNX9, SFPQ, UTRN, CXCR4, MLLT3, FNIP1,
MYL9, DIP2C, KLF6, OLFM2, DCAF6, DBP, PUM1, TBC1D1, GLIS3, PTPN21, TMEM200A, NFIX, EPHA4, ATP8B1, MEX3B, TDRD3, PXK, C1orf21, PTBP2, RASGEF1B, IMPACT, KHDRBS1, MAML2, ATP2B1, EGR4,
GCNT4, FTO, CUL1, KIAA1217, MMP16, DIPK2A, AK5, MIDEAS, PDS5A, HACD2, BICC1, TRIM24, FSTL1, ABHD15, LAMA4, BEND3, RAB10, AOPEP, KCTD15, QKI, MAL2, MCC, CTNNA2, TRIM71, TRIB2,
OXSR1, FNIP2, BPGM, DLX2, KLF9, WDR1, TRAM2, MYBL2, CNN1, BHLHE40, SBSPON, TSPAN2, ROBO2, EPS8, CDC42BPA, RUNX1T1, TGFB1I1, GAREM1, SLC6A6, MYO1D, EPB41L2, GRIN3A, PCGF5, THSD4, TRPS1,
TCFL5, TMEM178A, GORAB, CITED2, SLIT2, CDH6, SENP6, SATB2, PAWR, LIG1, MC4R, ICA1L, NNT, ITGBL1, CASK, ADARB1, JAG1, RYR3, GREM1, MEOX1, MYH11, ACTN1, VASN, LCLAT1, ENAH,
LRRC8B, SLC38A2, ARID5A, AKT3, MSI2, FRMD4A, H1-2, MYO1B, H1-1, KCTD8, APBB2, CCBE1, GLIS1, ADAMTS5, COL6A6, SETBP1, PDZRN3, MYO1E, AFF4, SCAF8, GXYLT2, PER1, UVRAG, EML1, SLC44A1,
NBN, LRRC7, FAF1, GFOD1, AZIN1, WNT5A, ASXL1, IPO9, GSK3B, CLSTN2, TMPO, POU3F3, GATA2, BOK, FXYD7, SDC4, CLIC4, PDGFRL, LIMCH1, GRID2, QRICH1, CRY1, LONRF2, GLS, MYO10,
CHAC1, DTL, FAM53A, MPDZ, GALNT18, ERBIN, EPB41L4A, SNAP91, UBE2E3, ATOH8, HNRNPLL, MYOF, XK, TMEM164, HNRNPU, MAD1L1, STARD4, EPC2, KCNE4, H1-5, S1PR3, IVNS1ABP, PTPRM, TIMP2, WWC2,
PBX3, STARD13, NOL4, ADM, CXCL12, ERC1, DESI2, PKNOX2, EEF2K, MNT, TPPP, IL17RD, NCAPG2, GRHL1, FLNB, ZSWIM6, RFTN1, ZYX, KIF26B, NOG, PKP4, CENPV, ITPRID2, ALDH1A3, FOSL2,
CUL3, TCERG1, MAP4K5, CCDC85A, PTN, UBR5, ALX1, IDE, NET1, CTNNAL1, NEDD4, PCP4L1, TSLP, SMAD6, NT5C2, PEAK1, PAFAH1B1, FRMD6, DOCK5, SFRP2, THBS1, EPHA7, INSIG1, GLCE, PCDH19,
PCDH7, PRKCA, ZNF609, ACVR1, LRCH1, TTLL11, TICRR, RNF217, CERS6, ALCAM, PPM1L, RAB2A, FNDC3B, UHRF1, BMP6, GALNT16, ZNF367, OTUD1, PYGB, ALX3, CCDC80, HDAC4, CNST, SIK3, FAM107B,
CTNNA1, SLC2A13, ACTR3, CCN5, NRP2, MRTFA, TUG1, CACNB2, SACK1B, KPTN, POSTN, CYTH3, ARHGAP10, JPH2, ESYT2, ANP32B, RASSF8, VCL, FGF7, PLK3, AMOTL2, PYGO1, LGR5, STK24, RDH10,
ST3GAL1, PLS3, PPP1R15A, PTPN9, TMEM168, STEAP3, MEIS2, CBFA2T2, SFMBT2, ROR1, STRN3, RORA, ERRFI1, ADGRL3, MECOM, MAP2, ZNF821, TFAP2A, SV2C, RBMS3, MYO9A, GRB10, GTF2I, SEMA7A, RASGRP3,
USE1, MYC, ETV6, PRRX2, NHSL2, ZZZ3, TSC22D2, MAB21L2, CAPN6, KHDRBS3, INSC, STK39, LRRN3, DLG1, TTC28, LRRFIP1, SYNCRIP, BDNF, MCRS1, GRK5, HEATR5A, AFG2A, PRKAB2, KCNH1, SMCO4,
SNX24, SLC7A1, ECPAS, DPY19L1, TMTC2, OAT, EGR2, KCTD10, NEXN, ALKAL1, SMCHD1, MAOA, CCNE2, ATL3, IL31RA, ADAMTSL3, GPNMB, IGFBP4, ANAPC1, TAB2, ERI3, DENND2B, SMOC2, TIMP3, AQP5,
DUSP10, FOXC1, IGFBP2, ZDHHC14, NR2F2, PDE5A, ADRA2A, MICAL2, SGCE, KCNK3, PIAS2, ARHGAP22, ITGA8, DMD, KLF15, ZNF503, ATF3, ENO3, CCNE1, ZFAND3, LRRC75A, ACVR2A, RGS4, NKD2, CAVIN3,
AFDN, SGMS1, FABP3, NR2F1, PLCB4, ROCK1, CELF2, MBNL1, ROCK2, CARMIL1, CSRP1, SLC6A17, SMAD1, HNRNPDL, TNN, FZD7, DLK1, TANC1, CNN3, ARID1B, P2RX5, SAMD4A, TAFA2, MAPKAP1, PAPPA,
PRKD1, PAX3, AMOT, VASP, LIMS1, ZFHX3, FBLIM1, MTSS2, CTBP2, EPHA3, SEC24D, SIM1, EGR3, NACAD, CDH13, RBMS1, KLF7, PDGFRA, HNRNPR, HMGA2, SRF, TIPARP, ADAMTS9, CACHD1, B3GNT9,
LRRTM1, IGF1R, LMOD1, AHR, WWTR1, FOCAD, FAM171B, HUNK, SLC30A4, ATXN1, SH3KBP1, RAP1GDS1, SLC1A3, LHX6, ENOX1, MBNL2, SLAMF9, BEND5, FBXL7, ZFAND5, TENT5C, PCDH9, PDE8B, TMEM47, ATP1B1,
VGF, IGLON5, HTRA1, HHIP, EREG, GALNT14, STAT3, ATRX, TBX15, CTDSPL, NXPH3, FYN, TCF12, ADRA1D, TLK1, ZFP91, HBP1, WLS, NFIA, KIF4A, BMI1, ABHD17B, LMCD1, EFNA5, PLPP1,
SBF2, CABLES1, TMEM63A, COL8A1, CHI3L1, CTNND1, CCDC6, MARCKS, GABRB1, HIRA, FOXP1, ZZEF1, RHOBTB3, GJD3, SYDE2, RBM39, ZFX, PRKG1, STIL, NFIL3, SGCD, NTNG1, ERC2, NFKB1, FAM117B,
PTPRD, KAT2B, GARRE1, LSAMP, IFRD1, SLC8A1, ARL5A, FJX1, TMEM26, EPC1, PPP1R12A, ID1, TNFSF15, SLC4A7, SRSF6, BOC, FOXG1, ALX4, RHOJ, TRIO, ZMYM4, SDC2, EWSR1, MAGI3, RAPGEF2,
FAM168B, KLF2, GNAQ, CLU, STC2, SPRY1, MAST4, LIMA1, PDE8A, LRIG3, ACTG1, SEMA3A, KCNF1, PLCB1, HTR1B, AKAP6, WAC, DYSF, CDH4, PCDHAC2, CAMK2G, MAP4, MTDH, APLN, COLEC12,
TCF7L2, PREX2, FGF5, ARC, FBXL17, TENM4, TIMELESS, LDLRAD3, TMEM252, WWC1, ATE1, DLC1, SNX7, CDC42EP3, NPY, PDP1, OLFML2B, SERTAD2, EPRS1, DYRK1A, TNIK, SPTA1, RGS1, BACH2, NPS,
CDH11, SRSF3, RNF157, EID1, NDNF, PLPP3, MFAP2, ADAMTS1, SEMA5B, SLC25A12, PRRX1, IL1RAP, NOTCH2, SP2, PCDH15, ARHGAP29, CCNY, COP1, HCN1, RNF144A, BHLHE41, SIPA1L1, TBX20, CRACD, EMC8,
VGLL3, GABRA4, RAI14, TWIST1, CHAF1B, RHOV, FST, ZBTB7C, PMP22, SLC43A1, TNRC18, ASAP1, SEC63, IL7R, ACSL1, PARVA, EBF1, KANK1, PLPPR4, PELI2, RASAL2, FGFR2, PIP4K2A, PTEN, KRAS,
NECTIN3, TFAP2B, CSRNP1, SLC4A4, PGM5, TSPYL4, PPFIBP1, EGFL6, FBXW11, PFKFB3, NSD2, FRMD3, ZNRF3, KLHL29, ATP6V0E2, PLA2G4A, LARGE1, DKK2, TBL1XR1, PER2, LRRN4CL, TTC39B, CIART, DOCK1, FOXJ3,
C1orf198, MACO1, TNMD, REPS1, SLFN14, USP53, USP9X, UBE2K, RCAN1, PBX1, CTDSP2, CYP26B1, HNRNPD, CCN2, H3C1, FGFRL1, NPAS4, SMAD2, PAQR8, MAT2A, GMEB2, TLE4, LRRK1, NEDD4L, PHLDB2,
FZD4, EEPD1, SMURF2, NEDD9, CSF1, PDZD4, F2R, CRIM1, SOSTDC1, UBTD2, TNS3, CYTIP, NR4A3, NPPB, CLSPN, CHODL, LGI4, PDGFC, MCM9, LBH, ANKRD1, PPP3CA, OSBPL1A, DGKE, CPED1,
PTX3, ERBB4, PRKCG, FREM1, SPNS1, FLRT3, FMNL2, RPS6KA2, GPHN, MAMLD1, PUS7, IRS2, CNN2, CACNA1C, UNG, VTI1A, SLC20A2, APCDD1, TNFRSF11B, HLA-DMB, CEMIP, TSPAN5, JAK1, GALNT17, TLN2,
GRIA1, CCDC91, SH3BP4, SMC6, EYA1, PHLPP1, RBPMS, ADH7, MARK1, KIRREL1, DSE, PARD3B, TEAD1, FILIP1L, KLF3, SF1, SWAP70, CDH2, SLC24A3, MDFIC, CTIF, BMP4, DOCK7, PRDM16, RIPOR2,
GLI3, SERPINE1, HNRNPL, H1-4, PAX1, MYLK, RND3, ADH1C, PTPRK, ACTN4, ARHGAP42, PTPRB, ADAM12, SIAH2, DDR2, RERG, HACD3, ZNF521, NAALADL2, S1PR1, PRKAR1B, MOSMO, EPB41L4B, PKN1, RALY,
PRRG3, CHST15, ARNT2, CNKSR3, SPPL3, HOMER1, ABHD17C, SPECC1, NR1D2, RGL1, BTAF1, TATDN2, WNT16, AFAP1, PHACTR1, FGF10, ADGRL2, BMPR1A, SNX30, CARM1, TGM2, FER, RAB31, ZBTB1, GAS1,
FSCN1, PARD3, MPPED2, HSPB6, PAX7, PALLD, SPRY2, GOLIM4, OXR1, IWS1, INO80, ANTXR1, SLC38A1, SNX18, SLC10A7, SLCO3A1, CEBPD, PDZD7, MYH10, SNTB1, BRINP1, PEDS1, IL1RN, RAF1, SORBS2,
PCDH20, ID4, ATP10A, EDN1, DDX17, LHX8, POLA1, PICALM, GNG12, SYTL2, CDCA7L, GFRA4, FARS2, GAB2, PDLIM7, CDON, FUT8, LATS2, BNC2, PMEPA1, KIF5B, LMO7, TPM1, CALD1, PDE3A,
HEMK2, KANK4, BTBD9, TOP3A, SCRN1, SOCS2, FARP1, UNC5C, ZEB1, ZNF827, NUDCD3, CDK14, GHRL, TNFSF18, PLAU, AFF1, PTPRZ1, SGK1, GPR176, BCLAF1, KLF11, ID3, ZMYND19, SH3BP5, LDLRAD4,
KIAA0232, BMP3, SLC12A2, RSRC1, SPTBN1, KLF13, LRRC8D, LURAP1L, ID2, RCAN2, NFIB, KLHDC8A, YAP1, ARID5B, CAMK2D, FERMT2, PDLIM5, DIAPH3, NR4A1, ANO6, IRAG1, DIO3, MSX1, CRY2, BABAM2,
COL19A1, BRIP1, MSRB3, SIX2, CCN1, CHSY3, LPP, SND1, TGFB3, DOCK9, ARL15, FHL1, DAAM1, STAG2, MED13L, ANKRD28, EXT1, MVB12B, SCPEP1, PLCL1, TAFA5, UBE2E2, DDAH2, CTSE, FAT4,
PLCE1, PRKAR2B, ITGA1, ARHGAP5, ST3GAL5, PHF20, WIPF1, PTCHD4, LIMS2, SPIRE1, AFF3, SHOX2, CCSER1, MAP4K3

Decreased expression (679):
MYBL1, INAVA, ORC5, DNAJC28, KIAA0586, MAB21L3, CBS, TAP1, TP53I11, TEX15, AP4B1, CRIP2, MUC19, EXOC3L2, PLPBP, ARRDC4, CABP1, ZNF397, HTR4, IFNGR2, SLC66A3, AHI1, LPIN1, MLLT11, LRRC57,
CPLANE2, TSPAN10, TTLL10, POLL, MAGEL2, ASCL2, AGTPBP1, ZSCAN20, LPAR6, SLC5A8, TPP1, SYTL1, C2orf81, BBS7, RBM12B, AEN, NLK, TRIM39, IBSP, HOOK2, SEC14L5, HSPA12A, RAI2, CENPT, AMT,
SHLD2, MOB1B, PKD1L1, CCP110, C15orf62, STOX1, INPP1, CCDC13, GDPGP1, SEMA4B, C5orf22, ARHGEF19, SMTNL1, C1orf116, PABIR2, HEPHL1, AKNAD1, USP20, CROCC2, PCARE, FGD6, SH3BGRL2, TMEM170A, TET1, ABCB1,
KIAA0753, FSIP2, TRPC5OS, RAPGEF3, PGPEP1, CYYR1, BAIAP2, SERTM1, KLHDC1, RRAD, HEPACAM, FAM110A, NEMP1, GRHL3, SOX13, GTF3C3, CARD6, SLC33A1, SCX, ZNF169, FXYD1, CR2, TMC7, TNPO2, TDRD5,
C18orf54, TIRAP, PRRG4, CCNL2, MAPK9, KHDC4, THUMPD2, SHPK, DIXDC1, DUSP15, CHEK2, CALHM2, PTGR1, IFFO1, PTGES, AK1, ZBTB26, ERP27, SHISA4, TMEM184C, PLG, SCN1B, CCDC15, CCNG1, VWC2,
ESR2, BSCL2, F11R, TMTC3, TTC14, PRKAA2, ZFP2, ANG, CARHSP1, ANKK1, IPO8, KIF18B, PAFAH1B2, CPPED1, EHHADH, FAH, PAQR5, PMAIP1, RHOT2, ZSCAN30, COMMD3, PHOSPHO2, SYT17, WDR91, SPC25,
SVOP, RNF135, ACOX3, RNPEP, RHBDF2, FUT4, SCTR, TFPI, ALOX5, PRPS1L1, ADRB3, FDXR, KCTD11, GNE, TBC1D2, ARRDC3, MKRN2OS, TNFRSF14, GRIA4, TP73, CDA, TP53INP1, MDM2, SIRT4, TOR1B,
CD40, HMCN2, INTS6, NSMAF, COX6B2, ARSJ, BTG4, CYREN, ACAD8, TBC1D8, PPEF1, WDR54, TECPR2, C5orf63, PSRC1, ALAS1, GFER, REEP2, ZNF8, BMP8A, MPP7, IP6K2, PRKD2, PTPDC1, INKA2,
SLC67A2, HOATZ, BRF2, ROBO3, CARS2, HMGCLL1, AMPD2, SNX11, ZNF174, DCAF4, NOTCH1, RFX7, TSLIG2, KCTD21, CEP97, STRA6, TMEM63B, SCN3B, BMAL2, DSC3, METTL6, EOGT, CFAP119, RPRM, SCOC,
TEPSIN, TSHR, NGRN, ITPRIPL1, LACC1, TTLL9, MGAM, ICAM1, RNF169, D2HGDH, ZNF7, RPE, NEK3, SETX, PIDD1, TMEM35A, MAPRE3, EI24, SLC35D1, FAM161B, SLC4A11, PTGIR, SENP8, AGO3, ANKRD23,
MYLK3, TTC38, MAPKAPK2, PAPOLG, COL7A1, IQANK1, CCDC110, PPP1R36, KLHL20, ALDH4A1, MBD4, TCF23, YPEL2, ZKSCAN7, EXOC7, PIGF, HES6, CCDC163, TNFRSF18, LIF, YBEY, GPBP1L1, FAM124A, GTF2E1, TYRP1,
RMND1, RB1, ANKRD45, SRSF12, ZNF641, TUBB4B, CELF4, SPINK13, SPINK7, TFEC, GATD1, ZFP57, KLHL28, RPL29, ENO2, KCNJ15, RAB42, RAB44, RMC1, MYD88, PM20D1, MYOM3, G6PC2, MSRB2, SCML2,
PNMA8A, PTP4A3, CEP95, MPG, BIRC2, ZNF23, ABCD4, HEBP2, TNFRSF10B, NUDT12, GCDH, ZBTB37, DFFB, ITIH2, ZNF329, POLK, TRIM7, CYB561A3, FBXW9, FPGT, RBM4, CROT, RHBDL2, CA12, ATG4D,
GNB1L, VAMP5, PIK3R3, LRRC30, BCL2L11, CCNT1, ZNF235, DRAM1, PRDM15, CYP4B1, BLCAP, L3HYPDH, SNCG, FBXL8, PEX26, IGSF9B, PPCS, CPT1C, CIMIP2A, MTERF2, MARF1, DUOX1, VPS13C, ASAP3, SLC35A5,
SAC3D1, NUDT22, APAF1, CFAP300, HYAL1, PPP1R3D, ZMYM6, MREG, FAM234B, MTTP, CCNG2, FBXO25, CAPN8, CELF5, ZNF688, MST1R, SNRNP48, CREB1, C7orf25, SLC25A36, GPR22, ZNF3, CPNE8-AS1, RFX5, EFS,
GTSE1, RSRP1, DEF6, PALM3, PARP3, CPOX, CACNA1B, SERPINE2, SCN4B, ACVRL1, NPY4R, PLEKHA7, CHRNE, TGFA, DSCAML1, FAM13A, KLHL42, SERPINI1, AASDH, TANGO2, LRTM3, GOLPH3L, ACSS2, CKMT1B, WRAP73,
CYBC1, SARM1, DRC9, RBM38, MYCT1, ZSCAN10, CERCAM, PLOD2, DSC2, ELMOD2, DGLUCY, HHATL, ORAI2, CD55, LIPT1, FBXW7, NABP1, R3HDML, LRRC3, TRAM1L1, KCNS3, MS4A10, DCPH1, TRIM69, GGTA1,
AZIN2, CDH26, VEZT, MRS2, PRPS2, TERT, DEPDC7, CCDC77, ZNF322, GARIN1B, USP45, GJB5, AVPR1B, IQCC, ITGB4, MAPKAPK3, PLA2R1, CCDC89, TRMT1L, PPCDC, TCTN1, ANKS1B, NSUN6, PAX2, NEU3,
ZNF354B, EVA1C, DZIP1, TCIRG1, PARP11, NLRC5, CCDC122, LIMK2, SCRN3, CCDC117, RRM2B, BMAL1, RINT1, PIAS3, WNT9A, ZNF385A, SH3BP1, ANKRD6, PGF, BCAM, LTB4R2, SAMD12, RESF1, ODAD3, OGFOD2,
ABHD4, TMEM14A, ZSCAN12, FAM221A, BIVM, TGM1, MLH1, INSYN2A, ZNF782, ATOSA, SLC35D2, VPREB3, SLC25A42, SLC43A3, MATN3, GPR20, KLHDC7A, KCNAB2, COL9A1, FKTN, FANCG, C12orf75, ATG9B, ZNF770, PLA2G4B,
CASP3, CKAP2, MIA, SLC29A3, WDR35, THYN1, TRIM23, DGKA, SLC19A2, EFNA4, TNFRSF13B, AAAS, ABHD14B, IL15, FAABTP, GSS, SWT1, STXBP5L, SLC2A9, EDA2R, ZNF454, HOXC5, KLHL8, C6orf47, DDIAS,
UNKL, PLEK2, TTC23, TMEM141, INHBC, MIIP, ZNF365, CASTOR1, ZFYVE16, MTHFSD, PKHD1L1, PBX4, CTC1, LOC124904660, SLC29A4, CATSPER2, PPP1R3B, ACER2, HDX, ANGPT2, LMNTD2, C11orf97, ANO3, ASPG, VNN1,
TRAF4, CYB5D1, CEP126, FAS, WDCP, RBM5, SRL, MORC3, DALRD3, ZSWIM3, NOBOX, MAP3K13, UHMK1, DBI, ZNF597, EFNA1, TOB1, SLC25A48, GDF15, EDRF1, CXXC4, PIERCE1, PTX4, DAPP1, RTKN,
CD151, HDHD3, PPP1R35, DDIT4, MSLN, VMA12, AP5S1, SACK1H, ZNF750, GPR158, GFM2, ETNK1, ZMAT3, SIX4, RNF181, C1orf141, SH3YL1, PRICKLE3, B3GALNT2, OSBPL7, MAP3K6, ZNF667, DENND2C, NAA80, C1QTNF2,
ESPN, MTERF4, NUDT7, PPM1K, FAM161A, ULK3, DGKQ, NAPEPLD, CEP19, HOXC6, TOR4A, RBM43, SYNM, COG6, RGS5, PROCR, RLIG1, FAM216B, QPCTL, ARTN, ACOT6, NOD2, FAM81B, ACAD11, ERCC5,
ZP2, CGREF1, FRZB, NXPE3, ZNF287, BTBD19, CASP7, STOM, ZFP3, CITED4, SCMH1, PPP2R2C, TMEM41A, FRMD8, SLC27A3, H2AJ, DNAH6, CD80, ZFP36L1, ST14, FAN1, ERI2, ZFAND1, POLR2A, FHIP1B,
BCL6, HYKK, DCXR, HOMEZ, ZNF2, ARAP2, TTC9, PLEKHG4, RNF212B, MDM4, KANK3, CASP6, NARS2, LYRM9, ARHGEF4, NOTCH3, TMEM51, TRIM11, ACAA1, CDKN1A, DDIT4L, ADRB2, THAP2, LZIC, FRRS1,
RGS12, FAM131A, ZFP14, CBY1

Gene list: GSE67266_7_v_3_etoposide_mouse
wt eto 6h rep etoposide (20µm) replicate /variation vs mk2/2 ko mock 1h rep mock/dmso replicate /variation mk2/3 (RummaGEO, )
Study: GSE67266
Link: https://rummageo.com/term-search?q=GSE67266
